Organism: Mus musculus
Source: KEA3, kinase perturbations GEO library
Content: genes that change after a single kinase is perturbed (GEO study)

Genes (196):
1110032F04Rik, 1810013D15Rik, Csta2, 2210019G11Rik, Zfp979, Pclaf, 3110009E18Rik, 4933404O12Rik, 4933405O20Rik, 5330406M23Rik, 5730407M17Rik, 5730414N17Rik, 5730493B19Rik, 7030407E18Rik, 9330161A08RIK, 9430002A10Rik, 9430027B09Rik, A030001D16Rik, A030007N12Rik, A130004G07RIK, Actrt1, Acyp2, Afap1l1, Agxt, AI506816,
AI661384, Ankrd1, Ap1s3, Arsk, Artn, Astl, AU021001, AU022855, AW495222, BC028789, BC048546, BC100530, Bex6, Blk, Bmp8a, C230037L18Rik, C4bp, C76876, C79240, Camp, Cap1, Casp4, Casq1, Ccne2, Cd5l,
Cecr2, Cenpk, Cercam, Cfap57, Chac1, Chac2, Chst5, Coxfa4l2, Csrp3, Cstad, Ctse, Cxcr5, Cyp2c70, D030056L22Rik, Cdiptos, Dcaf12l1, Depdc1a, E130116L18Rik, Ear12, Elane, Entpd8, Epx, Exd1, F2rl2, Fcnb,
Fli1, Foxh1, Fshb, Ftcd, Gcnt1, Gfi1, Zfp982, Gm16316, Gm4274, Zfp994, Gm829, Gm8709, Gna15, Gt(ROSA)26Sor, H2-T3, H2bc21, Hbb-bh1, Hdc, Hsd11b2, Hypk, Ifi202b, Ifi205, Ifitm6, Ifna4, Ift140,
Il12a, Irag1, Irgm2, Isx, Klhl14, Krtap5-4, Lin28a, LOC100503793, Lrp11, Lyz2, Mageb2, Mapk14, Meiob, Mgat5b, Mlf1, Ifi211, Mogat1, Mroh4, Ms4a3, Mup7, Mybpc3, Myh6, Myl7, Myom1, Naip2,
Naip5, Nkx2-5, Nppa, Npy, Nr2f1, Ear2, Nxpe2, Olfm4, Padi2, Pbld1, Pdzk1ip1, Pglyrp1, Phlda3, Pik3r5, Plac8, Pm20d1, Pmaip1, Flicr, Prg2, Prtn3, Prune2, Pttg1, Rab44, Rbm45, Redrum,
Riok2, Rnf17, Rpl39l, Rragd, S100a8, S100a9, Serpinb1a, Serpinb2, Sh3yl1, Shpk, Sirt1, Slc16a12, Slc35d3, Slc44a4, Slc6a20a, Slf1, Smpx, Sowahb, Spi15, Src, St8sia3, Stfa2l1, Stfa3, Sult1e1, Tex12,
Tgfb1, Thg1l, Tlr1, Tmem184a, Tmem87a, Tnfsf14, Tnni3, Tnnt2, Ugt1a10, Vnn3, Vrk2, Wfdc17, Xist, Xlr4b, Zc3h12d, Zfp11, Zfp229, Zfp600, Zfp667, Zfp942, Zp3

Set: MAPK14 KD MOUSE GSE7342 SAMPLE 560
